# Riluzole hydrochloride_A498

Organism: Homo sapiens
Source: Harmonizome dataset Tahoe Therapeutics Tahoe 100M Perturbation Atlas
Set type: drug perturbation
Association: gene-drug perturbation associations by differential expression of gene following drug perturbation
Measurement: gene expression by RNA-seq

Riluzole hydrochloride perturbation in A498 cell line (Tahoe Therapeutics)

Increased expression (100):
- MYH9 (myosin heavy chain 9)
- ASPH (aspartate beta-hydroxylase)
- B2M (beta-2-microglobulin)
- SMAD3 (SMAD family member 3)
- HLA-B (major histocompatibility complex, class I, B)
- TMSB10 (thymosin beta 10)
- EEF2 (eukaryotic translation elongation factor 2)
- TNIP1 (TNFAIP3 interacting protein 1)
- RNF213 (ring finger protein 213)
- TXNRD1 (thioredoxin reductase 1)
- HNRNPA2B1 (heterogeneous nuclear ribonucleoprotein A2/B1)
- IGFN1 (immunoglobulin like and fibronectin type III domain containing 1)
- EXT1 (exostosin glycosyltransferase 1)
- MSN (moesin)
- PLEC (plectin)
- ITGA3 (integrin subunit alpha 3)
- SRRM2 (serine/arginine repetitive matrix 2)
- NRP2 (neuropilin 2)
- CALR (calreticulin)
- FTH1 (ferritin heavy chain 1)
- MTHFD2 (methylenetetrahydrofolate dehydrogenase (NADP+ dependent) 2, methenyltetrahydrofolate cyclohydrolase)
- NONO (non-POU domain containing octamer binding)
- CSF1 (colony stimulating factor 1)
- PLOD2 (procollagen-lysine,2-oxoglutarate 5-dioxygenase 2)
- CD44 (CD44 molecule (IN blood group))
- NFE2L1 (NFE2 like bZIP transcription factor 1)
- DCBLD2 (discoidin, CUB and LCCL domain containing 2)
- MGST1 (microsomal glutathione S-transferase 1)
- CRIM1 (cysteine rich transmembrane BMP regulator 1)
- SON (SON DNA and RNA binding protein)
- MT2A (metallothionein 2A)
- APOL1 (apolipoprotein L1)
- TGM2 (transglutaminase 2)
- VEGFA (vascular endothelial growth factor A)
- LOC112694756 (uncharaterized LOC112694756)
- RPL3 (ribosomal protein L3)
- PAX8 (paired box 8)
- SHB (SH2 domain containing adaptor protein B)
- APP (amyloid beta precursor protein)
- HLA-C (major histocompatibility complex, class I, C)
- FTL (ferritin light chain)
- IFI44L (interferon induced protein 44 like)
- SEPTIN9 (septin 9)
- NCOR2 (nuclear receptor corepressor 2)
- HIVEP2 (HIVEP zinc finger 2)
- HSPA9 (heat shock protein family A (Hsp70) member 9)
- HLA-A (major histocompatibility complex, class I, A)
- KCNMA1 (potassium calcium-activated channel subfamily M alpha 1)
- HDAC9 (histone deacetylase 9)
- TPM3 (tropomyosin 3)
- FAT1 (FAT atypical cadherin 1)
- MPRIP (myosin phosphatase Rho interacting protein)
- RRM2 (ribonucleotide reductase regulatory subunit M2)
- IMMP2L (inner mitochondrial membrane peptidase subunit 2)
- TRIO (trio Rho guanine nucleotide exchange factor)
- DOCK5 (dedicator of cytokinesis 5)
- NAV2 (neuron navigator 2)
- FLNA (filamin A)
- MX1 (MX dynamin like GTPase 1)
- APOL2 (apolipoprotein L2)
- STAT1 (signal transducer and activator of transcription 1)
- OSTC (oligosaccharyltransferase complex non-catalytic subunit)
- ACTN4 (actinin alpha 4)
- SPTBN1 (spectrin beta, non-erythrocytic 1)
- MAP4K4 (mitogen-activated protein kinase kinase kinase kinase 4)
- PFN1 (profilin 1)
- RPS4X (ribosomal protein S4 X-linked)
- NOLC1 (nucleolar and coiled-body phosphoprotein 1)
- LRRFIP1 (LRR binding FLII interacting protein 1)
- RPL35 (ribosomal protein L35)
- ACTN1 (actinin alpha 1)
- PDLIM5 (PDZ and LIM domain 5)
- LDHA (lactate dehydrogenase A)
- CNBP (CCHC-type zinc finger nucleic acid binding protein)
- SMC1A (structural maintenance of chromosomes 1A)
- APLP2 (amyloid beta precursor like protein 2)
- TNRC18 (trinucleotide repeat containing 18)
- SET (SET nuclear proto-oncogene)
- OPTN (optineurin)
- ZC3HAV1 (zinc finger CCCH-type containing, antiviral 1)
- ADAR (adenosine deaminase RNA specific)
- PDXDC1 (pyridoxal dependent decarboxylase domain containing 1)
- SRGAP1 (SLIT-ROBO Rho GTPase activating protein 1)
- RPL37 (ribosomal protein L37)
- SUPT6H (SPT6 homolog, histone chaperone and transcription elongation factor)
- CMIP (c-Maf inducing protein)
- PLEKHA6 (pleckstrin homology domain containing A6)
- YWHAG (tyrosine 3-monooxygenase/tryptophan 5-monooxygenase activation protein gamma)
- KMT2D (lysine methyltransferase 2D)
- SPTAN1 (spectrin alpha, non-erythrocytic 1)
- IQGAP3 (IQ motif containing GTPase activating protein 3)
- SFTPA2 (surfactant protein A2)
- BHLHE40 (basic helix-loop-helix family member e40)
- EIF4G1 (eukaryotic translation initiation factor 4 gamma 1)
- GLIS3 (GLIS family zinc finger 3)
- MINK1 (misshapen like kinase 1)
- HNRNPA1 (heterogeneous nuclear ribonucleoprotein A1)
- RNASE12 (ribonuclease A family member 12 (inactive))
- LPCAT1 (lysophosphatidylcholine acyltransferase 1)
- GUK1 (guanylate kinase 1)

Decreased expression (100):
- FRMD4A (FERM domain containing 4A)
- VIM (vimentin)
- HSPA5 (heat shock protein family A (Hsp70) member 5)
- GAPDH (glyceraldehyde-3-phosphate dehydrogenase)
- GPC6 (glypican 6)
- SCD (stearoyl-CoA desaturase)
- NAMPT (nicotinamide phosphoribosyltransferase)
- CP (ceruloplasmin)
- HSP90B1 (heat shock protein 90 beta family member 1)
- RAI14 (retinoic acid induced 14)
- CXCL8 (C-X-C motif chemokine ligand 8)
- RAB1A (RAB1A, member RAS oncogene family)
- ACSL4 (acyl-CoA synthetase long chain family member 4)
- MTDH (metadherin)
- MDM2 (MDM2 proto-oncogene)
- CADM1 (cell adhesion molecule 1)
- RABGEF1 (RAB guanine nucleotide exchange factor 1)
- ZCCHC7 (zinc finger CCHC-type containing 7)
- TTC3 (tetratricopeptide repeat domain 3)
- TFPI2 (tissue factor pathway inhibitor 2)
- TPT1 (tumor protein, translationally-controlled 1)
- HSPB1 (heat shock protein family B (small) member 1)
- ATP13A3 (ATPase 13A3)
- GOLGA4 (golgin A4)
- SPAG9 (sperm associated antigen 9)
- EPS8 (EGFR pathway substrate 8, signaling adaptor)
- GNAS (GNAS complex locus)
- GCC2 (GRIP and coiled-coil domain containing 2)
- CDK13 (cyclin dependent kinase 13)
- ICAM1 (intercellular adhesion molecule 1)
- TMEM263 (transmembrane protein 263)
- TPST1 (tyrosylprotein sulfotransferase 1)
- ARL6IP1 (ARL6 interacting reticulophagy regulator 1)
- TAX1BP1 (Tax1 binding protein 1)
- RAB2A (RAB2A, member RAS oncogene family)
- ANKIB1 (ankyrin repeat and IBR domain containing 1)
- SRP72 (signal recognition particle 72)
- PDIA3 (protein disulfide isomerase family A member 3)
- LMAN1 (lectin, mannose binding 1)
- INSIG1 (insulin induced gene 1)
- RIPK2 (receptor interacting serine/threonine kinase 2)
- NOP58 (NOP58 ribonucleoprotein)
- SBF2 (SET binding factor 2)
- MARCHF6 (membrane associated ring-CH-type finger 6)
- PTBP3 (polypyrimidine tract binding protein 3)
- BIRC6 (baculoviral IAP repeat containing 6)
- ZFP36L1 (ZFP36 like 1 zinc finger CCCH-type)
- ATP1B1 (ATPase Na+/K+ transporting subunit beta 1)
- COG5 (component of oligomeric golgi complex 5)
- MAP4 (microtubule associated protein 4)
- SOD2 (superoxide dismutase 2)
- PALS2 (protein associated with LIN7 2, MAGUK p55 family member)
- COPB1 (coat protein complex I subunit beta 1)
- P3H2 (prolyl 3-hydroxylase 2)
- RBM39 (RNA binding motif protein 39)
- MMP7 (matrix metallopeptidase 7)
- TPM4 (tropomyosin 4)
- RRBP1 (ribosome binding protein 1)
- SEC31A (SEC31 homolog A, COPII component)
- ASH1L (ASH1 like histone lysine methyltransferase)
- TRAM1 (translocation associated membrane protein 1)
- IARS1 (isoleucyl-tRNA synthetase 1)
- CANX (calnexin)
- DENND4C (DENN domain containing 4C)
- MON2 (MON2 regulator of endosome-to-Golgi trafficking)
- ALCAM (activated leukocyte cell adhesion molecule)
- RND3 (Rho family GTPase 3)
- DSTN (destrin, actin depolymerizing factor)
- TANC2 (tetratricopeptide repeat, ankyrin repeat and coiled-coil containing 2)
- SQLE (squalene epoxidase)
- KMT2C (lysine methyltransferase 2C)
- TKT (transketolase)
- UBC (ubiquitin C)
- LITAF (lipopolysaccharide induced TNF factor)
- CAVIN1 (caveolae associated protein 1)
- HIF1A (hypoxia inducible factor 1 subunit alpha)
- OSBPL3 (oxysterol binding protein like 3)
- STK17A (serine/threonine kinase 17a)
- WAC (WW domain containing adaptor with coiled-coil)
- HSPD1 (heat shock protein family D (Hsp60) member 1)
- TFG (trafficking from ER to golgi regulator)
- PRRC1 (proline rich coiled-coil 1)
- MPZL1 (myelin protein zero like 1)
- FMNL2 (formin like 2)
- PIK3C2A (phosphatidylinositol-4-phosphate 3-kinase catalytic subunit type 2 alpha)
- CNOT2 (CCR4-NOT transcription complex subunit 2)
- TFPI (tissue factor pathway inhibitor)
- NAP1L1 (nucleosome assembly protein 1 like 1)
- MKLN1 (muskelin 1)
- MBD5 (methyl-CpG binding domain protein 5)
- VCAM1 (vascular cell adhesion molecule 1)
- SDCBP (syndecan binding protein)
- CEP350 (centrosomal protein 350)
- TPM1 (tropomyosin 1)
- DNAJC1 (DnaJ heat shock protein family (Hsp40) member C1)
- YME1L1 (YME1 like 1 ATPase)
- HIP1 (huntingtin interacting protein 1)
- DENND4A (DENN domain containing 4A)
- LAPTM4A (lysosomal protein transmembrane 4 alpha)
- EIF1 (eukaryotic translation initiation factor 1)
